CPC006 A375 6H-vx-680-10.0
Homo sapiens, Enrichr library LINCS L1000 Chem Pert

Set type: genes differentially expressed after treatment with a drug or compound
Resource: https://clue.io/

Up-regulated or higher (31):
- ARID4B (AT-rich interaction domain 4B)
- IGF2BP2 (insulin like growth factor 2 mRNA binding protein 2)
- PPP2R5B (protein phosphatase 2 regulatory subunit B'beta)
- CDC14A (cell division cycle 14A)
- EHD2 (EH domain containing 2)
- RPN1 (ribophorin I)
- GP6 (glycoprotein VI platelet)
- CBLL1 (Cbl proto-oncogene like 1)
- IGHM (immunoglobulin heavy constant mu)
- CD33 (CD33 molecule)
- PSME2 (proteasome activator subunit 2)
- DIAPH1 (diaphanous related formin 1)
- ID3 (inhibitor of DNA binding 3)
- KIAA0753 (KIAA0753)
- CYP2D6 (cytochrome P450 family 2 subfamily D member 6 (gene/pseudogene))
- INVS (inversin)
- KANSL1L (KAT8 regulatory NSL complex subunit 1 like)
- OXCT1 (3-oxoacid CoA-transferase 1)
- TLCD3A (TLC domain containing 3A)
- DAXX (death domain associated protein)
- CYP1A1 (cytochrome P450 family 1 subfamily A member 1)
- ARMC8 (armadillo repeat containing 8)
- ITPK1 (inositol-tetrakisphosphate 1-kinase)
- ADCY3 (adenylate cyclase 3)
- MTA1 (metastasis associated 1)
- PPWD1 (peptidylprolyl isomerase domain and WD repeat containing 1)
- BTN3A1 (butyrophilin subfamily 3 member A1)
- KAT8 (lysine acetyltransferase 8)
- GHR (growth hormone receptor)
- CEP97 (centrosomal protein 97)
- JUN (Jun proto-oncogene, AP-1 transcription factor subunit)

Down-regulated or lower (45):
- LPGAT1 (lysophosphatidylglycerol acyltransferase 1)
- NOP14-AS1 (NOP14 antisense RNA 1)
- NOSIP (nitric oxide synthase interacting protein)
- ABHD6 (abhydrolase domain containing 6, acylglycerol lipase)
- CHMP1B (charged multivesicular body protein 1B)
- EN1 (engrailed homeobox 1)
- COL18A1 (collagen type XVIII alpha 1 chain)
- ARHGAP19 (Rho GTPase activating protein 19)
- ABCA5 (ATP binding cassette subfamily A member 5)
- SH3BP5 (SH3 domain binding protein 5)
- NREP (neuronal regeneration related protein)
- ATF7IP (activating transcription factor 7 interacting protein)
- BCLAF1 (BCL2 associated transcription factor 1)
- EED (embryonic ectoderm development)
- CENPS (centromere protein S)
- AP1M2 (adaptor related protein complex 1 subunit mu 2)
- CHMP6 (charged multivesicular body protein 6)
- CDC40 (cell division cycle 40)
- FOXO1 (forkhead box O1)
- BHLHE40 (basic helix-loop-helix family member e40)
- DICER1 (dicer 1, ribonuclease III)
- JPT2 (Jupiter microtubule associated homolog 2)
- CNPY2 (canopy FGF signaling regulator 2)
- ABCA1 (ATP binding cassette subfamily A member 1)
- AMACR (alpha-methylacyl-CoA racemase)
- CREB3L1 (cAMP responsive element binding protein 3 like 1)
- HOMER2 (homer scaffold protein 2)
- HSPH1 (heat shock protein family H (Hsp110) member 1)
- ARHGAP35 (Rho GTPase activating protein 35)
- CALU (calumenin)
- FAM149B1 (family with sequence similarity 149 member B1)
- CDC14B (cell division cycle 14B)
- RUVBL1 (RuvB like AAA ATPase 1)
- ATG9A (autophagy related 9A)
- ENDOU (endonuclease, poly(U) specific)
- CAPG (capping actin protein, gelsolin like)
- ARHGAP25 (Rho GTPase activating protein 25)
- LINC01565 (long independently transcribed non-coding RNA 1565)
- MTCL1 (microtubule crosslinking factor 1)
- SMNDC1 (survival motor neuron domain containing 1)
- ADAMTS7 (ADAM metallopeptidase with thrombospondin type 1 motif 7)
- ATP2C1 (ATPase secretory pathway Ca2+ transporting 1)
- HLA-DMA (major histocompatibility complex, class II, DM alpha)
- CCR9 (C-C motif chemokine receptor 9)
- ANXA11 (annexin A11)
